Gene list: Gaa Knock-Out Aav Assess GSE159063 1
Species: Mus musculus
Database: Enrichr library RNAseq Automatic GEO Signatures Mouse
Study: GSE159063
Set type: genes differentially expressed between conditions of a GEO RNA-seq study

Up-regulated or higher (250):
2010315B03Rik, 4930503L19Rik, 6430571L13Rik, Abca1, Abcc4, Acsbg2, Acsl3, Adam33, Add3, Agrn, Akap8, Aldh4a1, Alpl, Als2cl, Amotl2, Ang, Anln, Arap3, Arrdc3, Asb14, Atcay, Avil, BC052040, Bmp8a, Bora,
Btnl7-ps, Ca8, CAAA01180111.1, Cacna1c, Cacng6, Cacng7, Cand2, Casp12, Ccdc91, Ccdc9b, Ccn5, Ccnt2, Ccrl2, Cd27, Cd46, Cdh23, Cep19, Cep192, Cep250, Clcn1, Clcn4, Clip1, Clk1, Clk4, Col4a3,
Col4a4, Col4a6, Cpeb1, Cped1, Ctdsp2-ps, Cyp27a1, Cyp2d22, Dcun1d4, Ddb2, Deptor, Dhx33, Dnase1, Dock4, Dock6, E130308A19Rik, Eef2k, Eepd1, Egfl7, Enpp5, Ercc2, Exoc3l2, Exoc7, Fgfbp1, Fibin, Flnb,
Fndc1, FUT10, Galnt16, Gbp6, Gdap1, Gli1, Gm10032, Gm12420, Gm14165, Gm15833, Gm17131, Gm18190, Gm1972, Gm2004, Gm3604, Gm38158, Gm8199, Gpatch8, H60b, Helz2, Hgsnat, Hivep2, Hjurp, Hlcs, Hmgb1-ps8,
Igfals, Iqgap2, Itfg2, Itga4, Kdm8, Kpna2, Krabd3, Ksr1, Ky, Lepr, Limd1, Lmod1, Lrrc32, Lrrn4cl, Map2k6, Map7, Ebf3, Mbtd1, Med20, Morn4, Msh2, Mylk4, Myo5c, Myo7a, Myoc,
Myrip, Napg, Ncapd3, Nedd1, Ngf, Nhs, Nkd2, Nos3, Npr1, Npy1r, Nr2e1, Or51e2, Otog, Otub2, Pafah2, Parp8, Pcdhga11, Pcdhga12, Pcdhga3, Pde2a, Pde4b, Per2, Pfas, Pfkfb3, Phc1,
Phkg1, Pla2g7, Plac9, Plekhg2, Ppl, Ppp2r1b, Prkca, Prkcg, Pkd2, Procr, Prodh, Qtrt2, Rab2a, Rab7, Ramac, Rasgrp2, Rbfox1, Rhobtb1, Rictor, Rmnd1, Rnf213, Rplp0-ps1, Rsph10b, Sack1d, Scd2,
Sema6d, Serac1, Sgk1, Sh2d3c, Shisa3, Six1, Slc25a30, Slc2a3, Slc35e2, Slc38a4, Slc41a3, Slc4a4, Slc6a6, Slc7a6, Slx4, Smad3, Smox, Smtnl2, Sned1, Snx10, Sorbs2, Spon1, Srebf1, Stard4, Stat5b,
Syne2, Tada2a, Tafa3, Tafa4, Tagap1, Tagln3, Tars3, Tbc1d4, Tcte2, Tecpr2, Tex38, Tfcp2l1, Tiam1, Tie1, Tigar, Tmc7, Tmem100, Tmem126b, Tmem150a, Tmem233, Tmem87a, Tnxb, Tox4, Trim12a, Trpc2,
Ttc38, Twist1, Ubp1, Ush1c, Usp18, Usp54, Vps13b, Vtn, Vwf, Wdr11, Wdr62, Wsb2-ps, Zfp112, Zfp27, Zfp512b, Zfp661, Zfp773, Zfp862-ps, Zfp944, Zfp947, Zfp951, Zfp956, Zfp994, Zranb3, Zscan26

Down-regulated or lower (250):
Cox8a Gpx1 Zfp605 Gtf3a Chchd7 En1 Dhrs7c Cilp Lmo7 Sema3b Mpc2 Efna2 Smim3 Zfp593 Snrpf Gm16439 H2ac1 Sms-ps Actn2 S100a1 Gm13047 Gm8210 Fdx2 Ntf5 Mrpl12
Cox5a H2ax Spa17 Gm13841 Yeats4 Rpl13 Med28 Pop5 Iqsec2 Ttc7 Fth1 Gm7407 Mt2 Dusp28 Malsu1 Rassf3 Eid1 Gm6728 Ndufb2 Gm9887 Pgls Dhrsx Gm13889 BC067074 Trir
BC029722 Atp2a2 Tnfrsf1a Sae1 Sap30 Golga7b Trappc6a Ermard Egln3 Tlr6 Krt10 Ppdpf Galnt2 Gm37009 Gas6 Dynlt1b Adamtsl5 Gm5292 Hmga1b H2ac20 Phlda3 Fam177a2 Ifngr2 Map3k9 Emc6
Zfp703 Jund Mrps34 Ramp1 Lrp11 Uck2 Chchd2 Tagap Rpl15-ps6 Atp5f1d Pals2 Smap2 Oaz1 Midn Gadd45gip1 Dusp18 Pkig Tnnc1 Btg3 Tmem141 Pak1 Casq2 Ndufab1 Rps2 Erdr1x
Rab11fip5 Ift81 Slc43a2 Gm7887 Gm6166 Mrps24 Phospho1 Pianp Gm3375 Atp5mg Bola3 Gm7862 Rrad Gm14494 Pgp RP23-179K7.3 Nudt8 Traf3 H2ac19 Prss23 Rnaseh2c Gm5898 Klhdc8a Gm14121 Dynll1
Cisd1 Card19 H2aj Mrps15 Camta1 Ndufaf8 Hemk1 Mustn1 Osgep Ntng2 CAAA01147332.1 Oaz2 Dhrs13 Tomm5 Agt Scand1 Cops9 Eif5al3-ps Kpna2rt Alkbh2 Ppp1r11 Rplp0 Mrps35 Gdpd3 Hsp90b1
Gm8494 Uqcrh Gadd45a Pdcd5 Tymp Perp Neu2 Gm19791 Pde6d Parl Snai3 Cox6c Hdac1-ps Me3 Tnfrsf12a Gm8420 Socs3 Gm4459 Gm14094 Manf Slco1a6 Srxn1 Cox14 0610009L18Rik Ube2ql1
Arl6ip5 Gm6123 Tomm20 Nrtn Slc66a2 Ppihl Gltp Fgfrl1 Prkn Cenpb Arhgef40 Slc17a7 Fam162a Fbxl16 Nol7 Hbegf Rnps1-ps Capza1-ps1 Gm10709 Txnl4a Dnlz 1110065P20Rik Ccdc85b Mrfap1 Mrpl33
Cmtm7 Tspan13 Pyurf Rps2-ps10 Copz2 Mrto4-ps2 Gm26558 Ppt1 Cox7b Kcnh2 Smtnl1 Vgll2 Ndufb3 Rpl15-ps2 Nme4 H2-T24 Gm5288 Gm43302 Gm12168 Fndc10 Cox5b Ranbp1 Gm5828 Mt1 Cebpzos
Vash1 Oxld1 Aig1 Cox6a1 Stard10 Fbxl15 2310009B15Rik Cobl Flywch2 Ppa2 Nenf Zcrb1 Gm10167 Nmrk2 Adprhl1 Vti1b Fdx1 Nhsl3 Cacnb1 Ndufa12-ps Abtb2 Emc10 Fxn Tiam2 Ahdc1
